GSE160001,GSE160670 1 V 2 LAPATINIB HUMAN
Homo sapiens, Enrichr library RummaGEO DrugPerturbations 2025

Study: GSE160001, GSE160670
Set type: genes differentially expressed after treatment with a drug or compound
Resource: https://rummageo.com/

Up-regulated or higher (265):
SKIC3, UTP25, PHACTR4, MYO7B, FBXO34, CMTM8, CREBRF, SFTPA2, GRAMD1C, HEBP2, MAVS, ZNF185, MUC15, ZFAND5, ELL2, ACSS3, AVL9, IRS2, ZBTB41, TJP2, MYOF, CIAO2A, CD2AP, TMEM106B, FBXL4,
USP8, GANC, MGP, SPEF2, LZTFL1, USP53, SNRK, FBXO32, SOX9, MYO5B, AP2A2, JAK1, APPL1, CASP8, EVPL, STX3, PEDS1, LMO7, CRTAC1, SLC15A1, IFIH1, ARFGEF1, SEL1L, LMBRD1, ABCG5,
MRFAP1L1, FAM220A, RHOV, ENPEP, REXO2, CFAP73, GALNT3, SCAMP2, CANX, RSF1, IVL, GAREM1, TRIQK, WDFY1, RMND5A, CYLD, APOL4, MMP7, CLDN12, PNMA5, SYF2, ZNF268, ELAPOR2, ACTMAP, SPSB3,
STARD13, ZNF561, ADSS2, SMIM19, PDZD2, HELQ, SLC35E2B, PPM1A, ATM, LIMS1, STRN, EIF2A, MBNL1, LCMT1, ETFDH, LDAH, ROCK1, METAP1, PCMTD1, MFAP3L, PLCB1, GRB7, CELF2, SERINC3, MIER1,
GOSR1, ATG2B, KLF7, SUN2, EFCAB14, ITPRID2, GRN, FIG4, LIMA1, RNF141, MAP2K5, WIPI2, SLC35B3, PABPC1, C19orf33, NEBL, OTUD4, SASH1, DAB2, BCL6, NFE2L1, VPS26C, ATOSA, IPMK, KIF16B,
SLC25A36, ACADM, RNMT, IFNAR1, NBR1, TMEM86A, VGLL4, IQGAP1, TUFT1, PLEKHF1, C1orf226, SPATA7, PRRG1, YPEL2, TMEM127, LAMB1, AKAP1, ZDHHC20, ZCRB1, SH2D4A, SERINC5, JMY, PPP1R13L, TGOLN2, HADHB,
DUSP14, LAMP2, NOS1AP, ZNF433, PHACTR1, TRIM4, CASP7, KCTD3, ADIRF, SLC16A4, CAPN2, FOXN3, ARHGAP18, VAPA, RHOU, MORC3, SOS2, DEPTOR, ZNF543, MINDY4, FEM1B, C11orf58, MXI1, EXOC1, TBC1D23,
ATG14, GCC2, RMND1, ZNF362, ZNF552, TXNIP, FAM120A, TNKS2, TMEM230, MCCC2, XPC, NUBPL, FHIP2A, ARFIP1, NFE2L2, SLC49A4, NSD3, PRUNE1, COLEC10, MPP7, HINT3, ITSN2, CCDC28A, KLHL24, HBP1,
COPA, C11orf68, SLK, FAM194C, CRBN, SLC29A3, FOXO3, RB1CC1, KLF5, ADGRF1, AGO4, TRAPPC6A, DENND4C, PSD3, TBC1D15, ZNF165, SDCCAG8, KRCC1, WDR13, XIAP, ZNF524, ELP2, SMAD2, SLFN5, GATAD1,
COQ8A, TMEM37, TBC1D2B, ATP6V0E1, TMEM59, MKRN1, RAB15, FCHO2, VPS52, ZNF394, RUBCN, NUMA1, ABCB7, VPS37B, RNF7, PMP22, DYRK2, CTNNA1, MAP3K1, STK16, C6orf132, ELF3, BICRAL, ZNF766, GCHFR,
CD55, FOSL2, RNF144A, SAR1B, EPB41L4B, SMPDL3A, SLC20A2, PDCD4, RAB9A, MYC, CDK6, SNX15, NATD1, IDH1, EXOC4

Down-regulated or lower (333):
SCAF1, MORF4L1, IKBKE, AP1S3, HIC2, PIH1D1, SPATA2, PSMA5, LLPH, CCNK, MPV17L2, LYAR, NSMF, TIMM23, CIAO2B, CAPZA1, PDIA6, POLR2C, PGAM5, HDAC3, TSPAN7, NTMT1, RTEL1, ATAT1, PLBD2,
TMEM214, CEP131, RNF10, PEA15, FUCA2, PREB, CLDND1, PRNP, FIBP, ACTR3, CAMSAP1, ZBTB42, SAMD1, SUPT20H, SPAG1, RUNX3, SLITRK5, GRPEL1, PCBD1, LRR1, VIPAS39, FDFT1, C11orf98, BTG3, SNU13,
UBASH3B, ASRGL1, ZNF410, SLC35B1, XPO6, MAP4K2, NUCKS1, EIF4E, LOC112694756, PLXDC2, POLGARF, TCOF1, PPIE, EML4, MOB4, SDF2L1, LETM1, GPATCH8, RDH11, LPAR1, PRDX4, PDS5A, TUBG1, HES4, CNOT3,
F12, GIPC3, SDC3, HSBP1, SLC25A39, SPRTN, SNRPA1, POLR3H, HSD17B12, TPM3, SNX11, CEP41, PIP5K1A, TMEM237, MSTO1, UBE2K, ZNF584, MAP2K4, XRCC3, PLOD3, PSME3, CDR2, CDK16, DNAJB11, FBXL19,
FAM199X, NDUFC1, DNAJC24, WDR1, VDAC1, DHX15, GNAZ, UBE2Z, DENND5A, SLC25A2, ABHD10, GCH1, FAM32A, PPP5C, MRPS22, DPM2, FAM222B, FUT4, NUP85, GCSH, MMD, POMGNT1, PCDHB8, CCNE1, HSPA14,
RASL11B, HES7, NAT10, HPRT1, SPATS2, PPP3R1, GFUS, PEG3, TUBB2A, RANBP3, ABRACL, INSIG1, P4HA1, KDELR2, RALB, TRIM16, PSIP1, AKT1, HBS1L, IGSF5, CTPS1, CINP, PLCXD1, C3orf52, PNN,
NUDT5, F8A1, UQCC2, ARPC2, ARHGAP26, HDAC1, PNPT1, IRF3, CBX2, DHCR24, TCTN2, NDRG1, CCDC124, GINS4, NTAQ1, DHCR7, ZNF705D, NSUN2, VPS72, RPP25, GTF2H4, KLHL18, USB1, GNG5, SRSF7,
MAD1L1, MCRIP2, PIP4K2C, TXNRD2, TRIM55, RDX, CPT1A, MAST3, CCDC167, SPATA33, UROS, MFHAS1, SRSF2, ALKBH6, EPB41, HSPA4, HAUS2, SBK1, PLCG1, ARPC4-TTLL3, FARSA, SURF4, PITPNA, SNRNP40, SRRM1,
SH2B1, AKIP1, NCOA7, ALDOC, RTN4, MAPK9, BID, BCAR1, NUP93, EDN2, HEATR3, DRAP1, PAQR4, APEH, RANGAP1, NECTIN1, NOP56, RRP12, NEMF, NCS1, TAF6, UBE2A, MRPL41, EFHD1, SLC25A21,
GOT2, SLC39A14, CHCHD10, NT5DC2, EMC6, MSI2, STK39, CHST14, KDM2B, PXMP2, DLG1, TSEN15, FAM234B, EIF5, SRPK1, SLCO4A1, NSMCE4A, PIK3CB, RIPOR1, NAA10, CKB, LPIN2, MLF2, MRPS15, PLIN4,
LMNB2, ATAD3A, CAMTA1, SNRPG, SLC30A6, TSPYL2, IFT43, SSR2, SEC61A2, LONP1, TRIAP1, LDLRAD3, GDI1, PIDD1, ARHGDIA, CRELD2, LIN28B, SSR1, SENP3, KLC3, B3GALNT2, RHOA, TCF15, OCRL, GPATCH4,
RYK, ATP5MK, SH2D5, HLTF, SEPTIN7, PFN1, PPP1R14B, UTP11, BCL9, DCTN4, MTFP1, TP53RK, SLC45A4, PRORP, ATP13A1, PARD6G, XYLT2, YKT6, DCUN1D4, CORO1A, POU3F1, AIFM2, SEPTIN8, LRRC59, ENTR1,
WIZ, RAD23A, DNAJC8, SEC13, SELPLG, PROSER1, DMRT1, MRPL30, PRSS35, ARPC3, SLC25A44, LRIG1, URI1, CHCHD6, PIAS3, MSL1, SF3B2, TMEM65, TUBA1A, TAOK2, PHKB, TFPT, EXOSC9, RYBP, LDLR,
FKBP5, NXT2, CELF1, CERS2, SEC24D, GLO1, CCDC137, JAG2
